Silenced gene: DUS3L
Species: Homo sapiens
Database: CM4AI KOLF21J CRISPRi Gene Perturbation Atlas, Harmonizome

Up-regulated genes (246):
CCDC78 GBA3 PRSS3 ADAD1 OR56A4 NAT2 KCNT1 SMIM17 ETV2 PPM1E ODAD4 RGL2 ICAM2 RASAL2 EPX HLA-G ARFGAP1 SON APOBEC4 ABHD15 DEFB109B DUSP18 PDZD7 CIROZ SPATA31H1
PCDHA7 MYO7B LRG1 MEPE LCN1 ZC2HC1B ITIH6 INHBA MTNR1B IQCN STKLD1 PARP10 BSND KYAT3 CRYBB3 C1orf115 ARHGAP36 ABCG8 GPAT4 CHURC1 LRRD1 CATSPERZ KDM5B PDF GATA2
P2RX6 TMEM40 TTC6 NUAK1 C7 RTP4 SCT ZNF653 TTLL8 UPK1A SLC5A7 MRPL10 CLRN1 LRRN4CL HSPB6 MEIS2 FAM156B MARCOL BTLA KCNC2 PIGZ OSBPL1A MBOAT4 KLF1 CSTL1
RPEL1 LYST IL17B CLEC14A SLC25A38 FAM167B FNDC7 RPS17 UBE2U IRX1 SLC23A3 OTUD7B CLEC4G STOML3 PGBD2 SPINK9 IZUMO4 CSMD3 MCMDC2 PLAAT5 MORC1 FMO2 SLC5A1 IRF4 ADM5
TRIM67 STAT6 PCDHAC2 FAAH MRC1 SPRR1B GMCL1 TMEM127 RABGGTA HSCB MEIOSIN SGCZ MYOZ1 CPED1 RAB11B MT1M LYVE1 PRPF18 CALML6 MBD3L3 OPRK1 TMEM121 RSPH6A PLA2G4E ALG10B
NAGPA EXTL1 FBXO40 FCN3 CYGB CD200R1L CDAN1 CLEC20A LRIT3 DLL4 FAM186A PPP1R14B STRA8 TEX29 ZFX FRMPD2 SERPINB3 COL22A1 SNAI2 TWNK LRRC63 CHRNA6 CABCOCO1 CCN3 LOC124902436
GATA3 UCN ADTRP HAO2 ROBO4 TUBB8 PRF1 CCDC170 NPPA LY6S PHF24 LURAP1L OR6J1 C6orf15 LDHC TBC1D26 ROPN1B ATP13A4 UBE2L5 TXNDC15 PCBP1 ZNF503 FOLR2 CRAT OXT
SULT2B1 KCNG2 TGM6 TGM3 ABCA1 KCNK17 RAD51AP2 P2RY13 TIAM2 PNOC TSPAN13 SRGN PHF1 SLC4A10 C8orf74 FBXL8 OR56B2 S100G WNT11 NDRG1 ILF3 IDH3G PIGV DEFB135 TSPAN19
TNFRSF9 TNIP3 RS1 PLVAP TTLL11 RFFL IL1R1 SMIM22 RPGRIP1L C20orf96 DND1 EPCIP FANK1 TMEM217 SPMAP2L SMPX FAM177B RGS11 NPAP1 TCAP ANTXR2 CD68 BDKRB2 KLRF1 PTK6
RCC1 EYA4 ADAM8 HEATR9 FUT3 LAMB3 PRELP TRIM15 CIDEA CDK20 TNFSF4 ZNF451 CST1 PPEF2 SPINK4 TMEM45B MYOC C18orf63 ASMT ZNF324 XPNPEP2
